# Identify Klf2 Target B-Cell GSE73559 1

Organism: Mus musculus
Source: Enrichr library RNAseq Automatic GEO Signatures Mouse
Set type: genes differentially expressed between conditions of a GEO RNA-seq study

Up-regulated or higher (250):
Abcf1 Abcf2 Actn4 Adgrg1 Ahsa1 Ak2 Akap12 Alpl Anp32e Apobec3 Arhgdib Atic Atp2a3 Atp5f1a Atp5f1b Atp5pb Azin1 Bcl11a Birc5 Bub1b C1qbp Ca2 Cacybp Calm2 Calm3
Caprin1 Cbx5 Ccna2 Ccnd3 Ccnf Cct3 Cct5 Cct7 Cct8 Cdc25a Cdc6 Cdca8 Cdk1 Cfl1 Clspn Cnbp Cpne2 Crip1 Cyb5a Dck Ddx21 Dhx9 Dnaaf2 Dnajc8 Dnmt1
Drc7 Dut E2f2 E2f8 Eftud2 Eif2s1 Eif2s3x Eif3b Eif4a-ps4 Eif4a1 Eif4g1 Eif5a Elovl6 Epb41l4b Etf1 Ewsr1 Fam111a Fkbp4 Fkbp5 Fubp1 Fus G3bp1 Gart Gemin5 Gfi1b
Gfm1 Gm13237 Got2 Gsn Gspt1 Hcfc1 Hdgf Hells Hmga1 Hmgb1 Hmgb2 Hmgn2 Hnrnpa2b1 Hnrnpab Hnrnpc Hnrnpd Hnrnpdl Hnrnpf Hnrnpk Hnrnpm Hnrnpu Hsp90aa1 Hsp90ab1 Hsp90b1 Hspa4
Hspa8 Hspd1 Hsph1 Igll1 Incenp Ipo5 Kars1 Kif20a Klf2 Kmt5a Kpna2 Kpnb1 Lars2 Lgals9 Lmnb1 Lyar Macroh2a1 Mcm10 Mcm2 Mcm3 Mcm4 Mcm5 Mcm7 Metap2 Mki67
Mknk2 Mlec Pfn2 mt-Nd1 mt-Nd2 Mta2 Mthfd1 Mybbp1a Mybl2 Nap1l1 Nasp Ncapd2 Noc2l Nolc1 Nono Nop58 Npm1 Nsun2 Nucks1 Nucleolin Nudc Nup85 Nup93 Odc1 Pa2g4
Padi2 Paics Parp1 Pbk Pclaf Pcna Pdap1 Pde2a Pdia3 Plcg2 Plk1 Pnp Pold2 Pole Ppat Ppia Ppid Ppil1 Ppp1ca Ppp6r1 Ppt1 Prdx1 Prep Prkar2a Prpf19
Prpf8 Cap1 Psmb7 Psmc1 Psmd1 Psmd3 Psme3 Ptbp1 Ptma Racgap1 Rad21 Rad23b Ranbp1 Rangap1 Rasgrp2 Rbbp4 Rcc1 Rgs10 Rnf157 RP23-74O12.8 Rpn2 Rrm1 Rrm2 Sae1 Sdc4
Set Sf3b2 Sf3b3 Sfpq Shmt1 Smarca5 Snn Snrnp200 Snrpd1 Snrpd3 Srsf1 Ssc5d Ssrp1 Stip1 Sumo2 Syncrip Tcerg1 Tfdp1 Thrap3 Tifab Tipin Tkt Tmem119 Tmpo Top2a
Tpm3 Tpx2 Trgc1 Trgc2 Trgv4 Trip13 Trp53i11 Tuba1b Tuba4a Tubb4b Tubb5 Uba2 Uba1 Ubap2l Ube2c Ube2n Ube2s Uhrf1 Vcp Vpreb1a Wdfy4 Wdr43 Ybx1 Ywhae Ywhaq

Down-regulated or lower (250):
4930503L19Rik, Abcc4, Abcc5, AC149090.1, Acot2, Acsbg1, Aff1, Ahr, Aldoa, Angptl6, Arhgap17, Arhgap33, Arid1b, Arid5a, Arl8a, Atf5, Atp1b1, Atp6v0a1, Atp6v0b, B4galnt1, B4galt1, Bcar3, Bhlhe40, Bmf, Bmpr2,
Bnip3, Bnip3l, Bsg, Btf3, Btg1, Btg2, Calcoco1, Card9, Ccdc40, Ccdc50, Ccl3, Ccng2, Ccnl2, Cd53, Cd74, Cd93, Cdk19, Cebpg, Chd3, Chst3, Cic, Cish, Cited2, Cnppd1, Coro7,
Cox6a2, Cox7a2l, Cp, Crebbp, Csprs, Ctsa, Ctsb, Cxcr4, Cyb5r1, Cyp51, Ddx17, Dennd4a, Dennd5a, Dgkd, Dnajb12, Dnm2, Edem1, Eef1a1, Eef1b2, Eef2, Egr1, Eif3c, Eno1, Ep300, Erlin1,
Ern1, Ero1a, Fbxl20, Fcmr, Flt3l, Fth1, Ftl1, Fyn, Gab2, Gabarap, Gclc, Gdi1, Ghitm, Glce, Gm10275, Gm12918, Gm15427, Gm7336, Gm8369, Gna13, Gns, Gpat3, Gpi1, Grina, Gtpbp2,
Gvin4, H1f0, H2-K1, H2-Q4, Hbb-bt, Hdac9, Heg1, Helz2, Hmox1, Hvcn1, Ier2, Ighg2b, Ighm, Iglc1, Iglv1, Inppl1, Ip6k1, Irf2bp2, Irf4, Itga4, Itprid2, Jund, Kdm6b, Khnyn, Kif21b,
Klf13, Klf6, Klhl24, Kmt2d, Kmt2e, Lbh, Ldha, Leng8, Leprotl1, Lgmn, Lilrb4a, Lonp1, Mafg, Man2b2, Mbnl2, Mcoln1, Mif, Mknk1, Mllt6, mt-Co1, Mxd4, Myb, N4bp2l1, Ncor2, Nfat5,
Nfe2l1, Niban1, Nipal3, Nisch, Noct, P2rx4, P4ha1, Pacs2, Pdk1, Pfkl, Pgm2, Phf21a, Pigr, Pik3ip1, Pkm, Plek, Plekha1, Plp2, Ccn3, Ppp1r15a, Ptgir, Ptpn23, Rack1, Rgs2, Rhobtb2,
Rhoq, Rnf114, Rnf185, Rpl12, Rpl13a, Rpl15, Rpl17, Rpl18, Rpl18a, Rpl28, Rpl28-ps1, Rpl8, Rplp0, Rplp1, Rps10, Rps11, Rps14, Rps15, Rps20, Rps26, Rps3, Rps5, Rps6-ps4, Rps7-ps3, Rps9,
Rpsa, Rpsa-ps10, Rsrp1, Sars1, Sat1, Satb1, Scpep1, Sel1l, Sema6d, Serpinb1a, Sft2d2, Sgpl1, Shank1, Sik3, Sirt2, Slc38a2, Slc38a7, Slc49a4, Slc6a9, Smim14, Soat2, Sqstm1, St6gal1, Tab2, Tbpl1,
Tecpr1, Tex264, Tgfbr2, Tgif1, Tmbim6, Tpi1, Tpp1, Tpt1, Trib3, Trim66, Trp53inp1, Ttc17, Tulp4, Ubc, Ube2h, Ubl3, Vegfa, Vim, Vwa8, Wars1, Wls, Zbtb7b, Zc3hav1, Zfp36l1, Zswim8

Study: GSE73559
